# Cyclosporin A_LS 180

Organism: Homo sapiens
Source: Harmonizome dataset Tahoe Therapeutics Tahoe 100M Perturbation Atlas
Set type: drug perturbation
Association: gene-drug perturbation associations by differential expression of gene following drug perturbation
Measurement: gene expression by RNA-seq

Cyclosporin A perturbation in LS 180 cell line (Tahoe Therapeutics)

Increased expression (100):
VEGFA, EEF2, PABPC1, FAT1, FLNB, KRT18, ITGA6, KRT8, MUC6, MYH9, TXNIP, NDRG1, HNRNPA1, RPL3, DSCAM, SRRM2, ONECUT3, SREBF2, FAM13A, ANKRD11, MACF1, CALR, PTMA, AREG, P4HA1,
P4HB, WAC, NCOR2, SPTBN1, TAF15, PLEC, GFPT1, NUMA1, CSNK1A1, HUWE1, DDIT4, LOC112694756, LMO7, MED13L, MYO5B, MYH14, GBE1, ASPH, MINK1, MPRIP, RBCK1, RPS12, TBC1D22A, RBPJ, TNIP1,
EEF1A1, MED13, PTPRF, SETD5, MUC5AC, HSPA9, GRB10, MT2A, RNF145, NFAT5, PDIA3, EREG, RNASE12, UBA6, BAIAP2L1, ITPRID2, PRRC2C, RREB1, FUT3, EIF4B, PDIA6, ACADVL, BNIP3L, CCNY, TMSB4X,
MGAT5, PNN, DSPP, UBR4, PPP2R2A, GSK3B, ZFAND3, BIRC6, BHLHE40, HERPUD1, CARS1, APP, ESYT2, MLEC, WSB1, NUPR1, MYO18A, HNRNPH1, MBNL2, HSPA8, LENG8, TNS4, SERPINB1, MKNK2, RNF43

Decreased expression (100):
HSPA5, NPSR1, HSP90AA1, GMDS, NALF1, SLC12A2, TPT1, CD55, HSPD1, AHNAK, ALCAM, GAPDH, RPS24, GPHN, VCL, YWHAZ, CCND1, TMSB10, ATP1B1, GPRC5A, DSTN, FHIT, RPL4, TFRC, LDHA,
IMMP2L, HMGB1, CD44, IGFL2, IER3, MBD5, ATP2B1, GRIN2B, RPLP1, ITGB1, BCKDHB, DEK, TPM4, PDE4D, POTEF, SERINC5, ATP5F1B, GCC2, VDR, ABLIM1, ATRX, BTG1, NAALADL2, HSP90B1, AP3B1,
SAMD5, MYO1D, MDM2, RNF217, ANK3, CCSER1, FRMD5, RPS20, TMEM123, BSG, DDX5, SLC35F3, ITPR2, CENPF, SCD, ARF4, SMC4, PRKDC, PDIA4, SPIDR, MON2, CDK6, PKP4, MECOM, EXT1,
FAF1, HMGA1, FBXO33, EIF4G3, FBXO34, SMCHD1, EIF5B, COPB2, RPS2, WWC1, PELI1, MTAP, MAN2A1, CACNB2, FOXP1, CXADR, LSAMP, LAMA4, KLK10, TUBA1B, SCLT1, DLG1, HSD17B12, CENPE, MYL12B
